Organism: Homo sapiens
Source: Enrichr library LINCS L1000 Chem Pert
Set type: genes differentially expressed after treatment with a drug or compound
Resource: https://clue.io/

Up-regulated or higher (84):
- ACSL3 (acyl-CoA synthetase long chain family member 3)
- ADRB2 (adrenoceptor beta 2)
- ANK2 (ankyrin 2)
- APOD (apolipoprotein D)
- APOE (apolipoprotein E)
- ASNS (asparagine synthetase (glutamine-hydrolyzing))
- ATF3 (activating transcription factor 3)
- BIRC3 (baculoviral IAP repeat containing 3)
- C1R (complement C1r)
- C1S (complement C1s)
- CBR3 (carbonyl reductase 3)
- CCL20 (C-C motif chemokine ligand 20)
- CCN1 (cellular communication network factor 1)
- CES1 (carboxylesterase 1)
- CHIT1 (chitinase 1)
- COL14A1 (collagen type XIV alpha 1 chain)
- CRISP3 (cysteine rich secretory protein 3)
- CSTA (cystatin A)
- CXCL1 (C-X-C motif chemokine ligand 1)
- CXCL10 (C-X-C motif chemokine ligand 10)
- CXCL13 (C-X-C motif chemokine ligand 13)
- CYP1B1 (cytochrome P450 family 1 subfamily B member 1)
- DEFB1 (defensin beta 1)
- DUSP4 (dual specificity phosphatase 4)
- EIF2AK3 (eukaryotic translation initiation factor 2 alpha kinase 3)
- FADS1 (fatty acid desaturase 1)
- FAS (Fas cell surface death receptor)
- FZD5 (frizzled class receptor 5)
- GBP1 (guanylate binding protein 1)
- GDF15 (growth differentiation factor 15)
- GEM (GTP binding protein overexpressed in skeletal muscle)
- GFPT1 (glutamine--fructose-6-phosphate transaminase 1)
- GLRX (glutaredoxin)
- GNE (glucosamine (UDP-N-acetyl)-2-epimerase/N-acetylmannosamine kinase)
- HMGCS1 (3-hydroxy-3-methylglutaryl-CoA synthase 1)
- HMOX1 (heme oxygenase 1)
- ICAM1 (intercellular adhesion molecule 1)
- IFIH1 (interferon induced with helicase C domain 1)
- IGKV1-5 (immunoglobulin kappa variable 1-5)
- IGKV4-1 (immunoglobulin kappa variable 4-1)
- INSIG1 (insulin induced gene 1)
- IRS2 (insulin receptor substrate 2)
- JCHAIN (joining chain of multimeric IgA and IgM)
- JMJD6 (jumonji domain containing 6, arginine demethylase and lysine hydroxylase)
- LCN2 (lipocalin 2)
- LPIN1 (lipin 1)
- LPL (lipoprotein lipase)
- LTF (lactotransferrin)
- MGLL (monoglyceride lipase)
- MID1 (midline 1)
- MITF (melanocyte inducing transcription factor)
- NAMPT (nicotinamide phosphoribosyltransferase)
- NBPF10 (NBPF member 10)
- NEDD4L (NEDD4 like E3 ubiquitin protein ligase)
- NR2F2 (nuclear receptor subfamily 2 group F member 2)
- PDE4A (phosphodiesterase 4A)
- PDZK1IP1 (PDZK1 interacting protein 1)
- PHGDH (phosphoglycerate dehydrogenase)
- PLCB4 (phospholipase C beta 4)
- PLPP3 (phospholipid phosphatase 3)
- POU2AF1 (POU class 2 homeobox associating factor 1)
- PTGDS (prostaglandin D2 synthase)
- PTN (pleiotrophin)
- RAP1GAP (RAP1 GTPase activating protein)
- RCN1 (reticulocalbin 1)
- RHOBTB3 (Rho related BTB domain containing 3)
- RND3 (Rho family GTPase 3)
- RRBP1 (ribosome binding protein 1)
- S100P (S100 calcium binding protein P)
- SCGB2A2 (secretoglobin family 2A member 2)
- SDCBP (syndecan binding protein)
- SERPINB2 (serpin family B member 2)
- SFRP1 (secreted frizzled related protein 1)
- SLC12A2 (solute carrier family 12 member 2)
- SLC1A3 (solute carrier family 1 member 3)
- SLC39A8 (solute carrier family 39 member 8)
- SNCAIP (synuclein alpha interacting protein)
- SOD2 (superoxide dismutase 2)
- SQSTM1 (sequestosome 1)
- STOM (stomatin)
- TIMP1 (TIMP metallopeptidase inhibitor 1)
- TIPARP (TCDD inducible poly(ADP-ribose) polymerase)
- TSKU (tsukushi, small leucine rich proteoglycan)
- XIST (X inactive specific transcript)

Down-regulated or lower (56):
PAFAH1B3 COL18A1 SPINT2 DDX3Y MYRF CD93 CLEC2B CDH2 ID3 SPP1 MSRB1 EZH2 COL10A1 SEMA3C PRKCD MYB COL5A1 COL11A1 CADM1 H4C3 COL1A2 CX3CR1 PECAM1 TAX1BP3 MICAL2
EML3 ID2 CYBA PODXL ACAA1 MMP11 CA12 PSPH EIF1AY RBKS AMDHD2 DAPK1 SERPINE1 DPYSL3 MRPS16 RGS4 LMCD1 LAMP5 HLA-DQB1 HAUS4 NUDT1 CLIC3 DHRS2 CLDN3 TWF2
FLNB UCP2 TCTA TMSB15A TUBB6 ID1

Set: LJP005 SKBR3 24H-crizotinib-10
